INKA2
Homo sapiens, CM4AI KOLF21J CRISPRi Gene Perturbation Atlas, Harmonizome

Up-regulated genes (254):
AARSD1, ACVRL1, ADAM7, ADGRG7, ADGRL4, AKR7A2, ALDH1A3, ALKAL1, ANGPTL3, AP1S1, APOL6, ARL5C, BCO1, BET1L, BOLA3, C11orf42, C12orf56, C15orf62, C6orf52, C8orf89, C9orf57, CAMK1G, CASP4, CBLIF, CCT6A,
CDH18, CERS5, CES4A, CFAP61, CHCT1, CHRNA10, CHURC1, CIDEB, CIMIP4, CIST1, CLEC18B, CLEC4A, CLMP, CLRN2, CMPK1, CNN3, COIL, COL19A1, COX8C, COXFA4L2, CPSF6, CPZ, CRYBB3, CRYGA, CSDC2,
CXCL2, DDX43, DDX47, DEMA1, DLK1, DNAAF1, DNAH8, DOK2, DPF3, DRD2, DTX4, DUSP10, DYNAP, DYNC1LI1, EBF2, EHD3, ELAVL4, EPHA10, F11, F2RL3, F9, FADS6, FAM186A, FAM86B2, FBXO7,
FCN3, FCRLB, FMO2, FOXN4, FUT5, FXYD2, FZD1, GABRB1, GFRA4, GFRAL, GH2, GIPC3, GLYATL1B, GNAT1, GNG13, GOLGA6L7, GOLGA8K, GPAM, GPR26, GPRC5A, GRB7, GRIN1, GRK4, GRPEL2, GUCY2F,
HCLS1, HCRTR1, HES3, HRH4, HTR6, IER5L, IFNGR1, IGLL1, INPP1, INTS9, IRX5, ISLR, ISM2, ITGA2B, ITIH6, JAML, KCNE4, KCNJ10, KLHL1, KLHL31, KLHL35, KLHL6, KMO, LASP1, LCN9,
LCP2, LDHA, LEKR1, LHX5, LILRB3, LOC107986837, LOC124906010, LRRC55, LRRC61, LRRIQ4, LY6G6D, LYLDT1, MAPK15, MBOAT4, MIP, MPPED1, MSH3, MXD1, MYLK2, NAPEPLD, NEUROD2, NMBR, NPPA, NSG2, NT5C1B,
NWD1, OLAH, OPRK1, OR2AG2, OR2AT4, OR5B12, OR6C2, OTP, OVOL1, PATJ, PCDH11X, PCDHB14, PCDHB4, PEAR1, PGBD4, PGC, PLEK2, PLEKHD1, PLEKHG7, PLN, POLE, POU3F2, PPIB, PPP1R27, PRH2,
PRMT2, PSMC2, PSTPIP1, RAC2, RGS22, RHOC, RNF222, RNF39, RPS6KB2, RTL10, S100A2, S1PR5, SAMD5, SAXO5, SELENOT, SGK3, SIAH3, SIRT7, SLC17A3, SLC22A13, SLC26A1, SLC2A12, SLC35G5, SLC48A1, SLC6A2,
SMIM17, SMPDL3A, SOWAHD, SOX21, SPATA22, SPDYE2B, SRPK3, SRSF2, STX17, SUPT20HL1, TACR2, TBC1D3L, TDRD7, TESPA1, TF, TGM1, TLE6, TMC8, TMEM231, TMEM52B, TNMD, TNNI1, TOX, TP53INP2, TRIM15,
TRIM73, TRPA1, TSHZ1, UBXN11, UPB1, USP26, USP3, UTF1, UVSSA, VGLL2, VIT, VN1R1, WAS, WASHC4, WDR38, WFDC8, WNT16, XCL1, XCL2, XCR1, ZBED6, ZNF365, ZNF436, ZNF449, ZNF492,
ZNF503, ZNF703, ZNF723, ZNF813
